Gene list: CPC006 DV90 6H-hdac6 inhibitor isox-10.0
Species: Homo sapiens
Database: Enrichr library LINCS L1000 Chem Pert
Set type: genes differentially expressed after treatment with a drug or compound
Resource: https://clue.io/

Up-regulated or higher (105):
AAK1, ACKR4, ADAMTS7, AHCYL2, AKR1C2, ALAS1, ALOX5AP, ANKRA2, ANP32A, APOE, ARHGEF12, ARHGEF18, ARID1A, ATF5, ATN1, ATP6V0E1, AURKA, BFSP2, BHMT2, BIRC2, C10orf95, C11orf71, CA5BP1, CACYBP, CAMK2B,
CAPN9, CAPNS1, CCDC144A, CCDC59, CCKBR, CCNA1, CCND1, CD4, CD8B, CDKN2A, CEP68, CEP85, CHIT1, CLEC16A, CLEC4A, CLOCK, CLU, COCH, COPS7B, COPS8, COPZ2, CRB1, CRISP1, DCLK1, DGKE,
DICER1, DNTTIP2, DTX2, DUSP1, ECH1, EIF4B, ENSA, FAM53C, FBXO24, FBXO9, FOSL2, GADD45A, GHR, GNAQ, GOLGA1, GOLGB1, GTF2E2, H2BC21, ISOC1, KERA, LAMA3, LOC220594, MAP3K4, MARF1, MCOLN1,
MIA2, MPIG6B, NEU2, NOTCH1, NPM1, NR0B1, NR2F6, NRG1, PAGR1, PATJ, PKP3, PLS1, PNLIPRP2, POU3F2, PPID, PPT1, PRY, PTPRF, RAB3GAP2, RARB, RIPOR1, SLC17A7, ST3GAL6, STX1A, TAF1D,
TEDC2, VCAM1, VWA7, WASHC3, ZNF862

Down-regulated or lower (86):
- CROCC (ciliary rootlet coiled-coil, rootletin)
- IGF2R (insulin like growth factor 2 receptor)
- FTSJ1 (FtsJ RNA 2'-O-methyltransferase 1)
- BCR (BCR activator of RhoGEF and GTPase)
- ZNF768 (zinc finger protein 768)
- ADGRE3 (adhesion G protein-coupled receptor E3)
- IFI44L (interferon induced protein 44 like)
- NIPSNAP1 (nipsnap homolog 1)
- ABHD2 (abhydrolase domain containing 2, acylglycerol lipase)
- USP14 (ubiquitin specific peptidase 14)
- CEP57 (centrosomal protein 57)
- SGF29 (SAGA complex associated factor 29)
- CALY (calcyon neuron specific vesicular protein)
- EPRS1 (glutamyl-prolyl-tRNA synthetase 1)
- SMNDC1 (survival motor neuron domain containing 1)
- FHL1 (four and a half LIM domains 1)
- CTNND1 (catenin delta 1)
- CYP2A7P1 (cytochrome P450 family 2 subfamily A member 7 pseudogene 1)
- NUDT21 (nudix hydrolase 21)
- HLA-DMA (major histocompatibility complex, class II, DM alpha)
- BBS4 (Bardet-Biedl syndrome 4)
- RALGDS (ral guanine nucleotide dissociation stimulator)
- CLEC1B (C-type lectin domain family 1 member B)
- GINS1 (GINS complex subunit 1)
- H3C11 (H3 clustered histone 11)
- CLN3 (CLN3 lysosomal/endosomal transmembrane protein, battenin)
- LINC01565 (long independently transcribed non-coding RNA 1565)
- APOBEC3G (apolipoprotein B mRNA editing enzyme catalytic subunit 3G)
- RFX5 (regulatory factor X5)
- HLA-DRA (major histocompatibility complex, class II, DR alpha)
- FBLN1 (fibulin 1)
- CDKN1B (cyclin dependent kinase inhibitor 1B)
- CDHR1 (cadherin related family member 1)
- FOXG1 (forkhead box G1)
- DAXX (death domain associated protein)
- ADM (adrenomedullin)
- CASP3 (caspase 3)
- GAPDH (glyceraldehyde-3-phosphate dehydrogenase)
- ADRB3 (adrenoceptor beta 3)
- PKLR (pyruvate kinase L/R)
- ANKRD12 (ankyrin repeat domain 12)
- HILPDA (hypoxia inducible lipid droplet associated)
- CASP1 (caspase 1)
- CENPM (centromere protein M)
- CCDC121 (coiled-coil domain containing 121)
- CCHCR1 (coiled-coil alpha-helical rod protein 1)
- GPAA1 (glycosylphosphatidylinositol anchor attachment 1)
- PHC1 (polyhomeotic homolog 1)
- CD6 (CD6 molecule)
- RECK (reversion inducing cysteine rich protein with kazal motifs)
- CISD1 (CDGSH iron sulfur domain 1)
- RPL18 (ribosomal protein L18)
- EDRF1 (erythroid differentiation regulatory factor 1)
- CDC23 (cell division cycle 23)
- JMJD6 (jumonji domain containing 6, arginine demethylase and lysine hydroxylase)
- BBIP1 (BBSome interacting protein 1)
- BTF3P11 (basic transcription factor 3 pseudogene 11)
- CLIP1 (CAP-Gly domain containing linker protein 1)
- ACSBG1 (acyl-CoA synthetase bubblegum family member 1)
- SYNRG (synergin gamma)
- AOX1 (aldehyde oxidase 1)
- DMAC2L (distal membrane arm assembly component 2 like)
- AP1M2 (adaptor related protein complex 1 subunit mu 2)
- AKTIP (AKT interacting protein)
- EP300 (EP300 lysine acetyltransferase)
- PLXNA1 (plexin A1)
- TBC1D9 (TBC1 domain family member 9)
- TUBB6 (tubulin beta 6 class V)
- MMP1 (matrix metallopeptidase 1)
- CRBN (cereblon)
- CEP43 (centrosomal protein 43)
- CDK5RAP3 (CDK5 regulatory subunit associated protein 3)
- ALDOA (aldolase, fructose-bisphosphate A)
- CD81 (CD81 molecule)
- NPR2 (natriuretic peptide receptor 2)
- CTRL (chymotrypsin like)
- ATP8A1 (ATPase phospholipid transporting 8A1)
- ILK (integrin linked kinase)
- EGOT (eosinophil granule ontogeny transcript)
- ERLIN1 (ER lipid raft associated 1)
- DBH (dopamine beta-hydroxylase)
- PCM1 (pericentriolar material 1)
- ALX3 (ALX homeobox 3)
- BIRC3 (baculoviral IAP repeat containing 3)
- IFNA2 (interferon alpha 2)
- VAV3 (vav guanine nucleotide exchange factor 3)
